# Cortical Ephrin B2 Deficient GSE110795 1

Organism: Mus musculus
Source: Enrichr library RNAseq Automatic GEO Signatures Mouse
Set type: genes differentially expressed between conditions of a GEO RNA-seq study

Up-regulated or higher (250):
2310002L09Rik, 2810021J22Rik, Abca8a, Abca8b, Abcb1b, Ablim2, Adamts9, Adgb, Adgrf5, Adhfe1, Aldh6a1, Amd2, Amot, Ank3, Ap2m1-ps, Apbb2, Ar, Arhgap29, Art1, Art3, Asb10, Asb11, Asb14, Asb16, Asb5,
Atp13a5, Atp8b1, BC002163, Bmp4, Bmp5, Bnip3, C130074G19Rik, C1qtnf7, Ca14, Cacna1e, Capn3, Cavin4, Cc2d2a, Ccdc7a, Cd209d, Cep112, Chl1, Clic5, Col28a1, Col4a4, Coq10a, Cox8b, Cpeb1, Creb3l4, Csrnp3,
Ctxn3, Ctxnd1, Cuedc1, Cystm1, Ddit4l, Dennd5b, Dipk2b, Dmrt2, Ebf1, Efcab8, Efnb2, Egf, Egflam, Epm2a, Eya4, Fam13a, Fbp2, Fermt2, Fgf7, Fhip1a, Flt1, Fmo2, Foxg1, Fsd2, Fzd4,
Gabrq, Garin3, Glrp1, Gm10167, Gm10705, Gm11662, Gm12253, Gm12663, Gm13340, Gm15666, Gm15737, Gm15899, Gm15931, Gm16505, Gm19791, GM20388, Gm21156, Gm29397, Gm3373, Gm34139, Gm45147, Gm45234, Gm5089, Gm6039, Gm6142,
Gm6505, Gm7645, Gm7887, Gm8652, Gm8797, Gm8818, Gm9923, Gm9930, Got1, Gpr20, Gprin3, Hivep2, Hoxc11, Hs3st5, Idh3a, Ighv1-19, Ighv9-1, Ighv9-2, Igkv4-72, Jph1, Kcna7, Kcne4, Kcnj2, Kif21a, Klhdc1,
Krabd3, Ldb2, Lilra5, Limch1, Lmod1, Lpp, Lrrc14b, Lrrtm3, Lrtm1, Lsmem1, Map2, Mapt, Mark1, Mb21d2, Mecom, Mettl21c, Mettl21e, Micu3, Mlf1, Mllt11, Mpdz, Pfn2, Mpz, Msrb3, Mstn,
Myh4, Myh8, Myo15a, Myom1, Mypn, Nav3, Ndrg2, Ndufa5, Nfib, Nipsnap2, Nr3c2, Nr4a2, Ntm, Or2q2-ps1, Or51e1, Pacsin3, Pak3, Palmd, Pcdh9, Pcdhb11, Pcdhga9, Pdlim3, Pik3r3, Plaat1, Plekhb1,
Plet1, Plk2, Popdc1, Popdc3, Prkab2, Prr16, Ptk2, Ptprb, Ptx3, Pwwp3b, Rab12, Rab25, Rasd2, Rasgrf2, Rbfox1, Ren1, Rilpl1, Rnd3, Rora, RP23-179K7.3, RP23-478B10.1, RP24-156K15.2, Rpl30-ps10, Rpl3l, Rras2,
Rspo2, Rspo3, Rtraf, Samd5, Sccpdh, Sdhaf3, Serpinb6a, Sfrp1, Sgca, Sgcd, Sh3bgr, She, Shisa2, Six4, Slc12a2, Slc15a2, Slc26a7, Slc30a4, Slc38a4, Slc4a4, Slc7a2, Slitrk6, Spaca1, Speg, Spryd7,
Styxl2, Synm, Syt17, Tbc1d19, Tbx15, Tcea3, Tek, Timd4, Tmod4, Tmtc1, Tnnt3, Trim54, Trim55, Trip10, Trpc3, Tshz3, Tspan12, Ube2d1, Unc45b, Vldlr, Yes1, Zbtb10, Zfp286, Zfyve9, Zscan5b

Down-regulated or lower (250):
Pi16 Fam110c Ube2o Gm10359 Abcg4 H2bc11 Trmo 1600014C10Rik C5ar1 Rgs14 Atp1a3 Snx15 H2ac22 Vill Sorl1 Map3k9 Sirpb1c Oas1g Trpm2 Klk1 Sema4a Pik3r6 H3f4 Cdc6 Dnmt3c
Rnf144a Eps8l1 Trem1 Mthfd1l Dhx58 Dgat1 Irf9 Prok2 Gm7666 Ppm1m Gm15580 Acvrl1 Plaur Brpf3 Ifi27 Xdh H2bc27 Fam220a Csf2ra Gm5960 Slfn2 Polh Tmem154 Siglece Krt80
Sowaha H3c3 Zfp341 Cyp4f18 Mgam Cars2 Ifi27l2a Dnmt3l Coxfa4l3 Nfatc2ip Ugt1a7c Padi4 Tmprss9 Efhd2 Dnajb13 Lrg1 Adam8 Apoc2 Nags Ampd3 Cd177 Gm6170 Zbp1 Themis2 Rab11fip1
Ggt1 Gm16867 Tagap Tgm1 Lipg Aoah Gdap1 Foxd4 Mocs1 Slc2a6 Parp10 Uba7 Ltb4r1 Myo1f Alox5ap S100a11 Itgal Kpna2rt Itgam Mmp8 Nlrp12 Trex1 Rps7 Rinl Rps19-ps6
Cfap43 Cit Oasl1 Oasl2 Csf2rb GM14548 Helz2 Card9 Adar Itgad Pram1 Stat1 Tmem121b Gca H4c2 Tnfrsf14 Olfm4 Isg15 Tent5c Unc5cl Gjb3 Dyrk3 Rec8 Cd101 Gm21451
H2-T24 Ccdc88b Gemin4 Ccdc107 Oas1c Csf3r Mmp25 Cmpk2 Nfam1 Oas3 Tmcc2 Relt Oas1a H2bc26 Celsr3 Fmo5 Sec14l2 Ebi3 Cd300lf H2ac12 Ifi35 Mob1a Ntng2 RP23-146N20.3 RP23-354L18.8
Zmynd10 Stxbp2 Glipr2 Ly6g Tgfbi Hmgb1-ps8 Lpcat4 Tspo2 Ccdc92b Il1r2 Gm10300 Usp18 Slfn1 Ern2 Pklr Fmnl1 Trem3 C1rl Txnrd2 Lin28a AB124611 F930017D23Rik Asprv1 Tarm1 Kdm8
Arhgap9 AI467606 Ceacam1 Oas2 AW011738 H2ac8 Rnf213 AC149090.1 Treml6 Cln3 Tulp2 Pira1 4930438A08Rik Slc25a45 Csf2rb2 Nfya Tnfsf13 H2ax Il1rn Igkv4-80 Slfn4 Pilrb2 Rap1gap2 Irf7 Fpr1
Mxd1 Gdf3 Mcemp1 Gm12250 BC037034 Pglyrp1 Ifnlr1 Dennd1c Arhgef37 Pirb AI854703 Mrgpra2b Mospd3 Hsh2d BC049730 Mov10 Ly6a2 Mefv Rasgrp4 Hck Apobr Rnpep Unc5a Clec10a Ncf4
Il2rb Hdc Arhgdig Bst1 C5ar2 Fgr Trim10 Gm15433 Rin3 Hk3 Clec4d Aldh3b1 Gm7331 Mpeg1 Pira13 Mapk13 Myo1g Ncf1 Hbb-bt Gm12671 Iba57 Pnp Adpgk Tgfbr3l Pilrb1

Study: GSE110795
